BB-64-EE60_10uM
Homo sapiens, Harmonizome dataset NIBR DRUG-seq U2OS MoA Box Gene Expression Profiles

Dose=10uM, US10112926, Example 7, Phosphatidylinositol 3-Kinase gamma (PI3Kgamma) Inhibitors targeting PIK3CG (Novartis, 118470204)

Link: https://pubchem.ncbi.nlm.nih.gov/compound/118470204
Set type: drug perturbation
Association: gene-drug perturbation associations by differential expression of gene following drug perturbation
Measurement: gene expression by RNA-seq

Increased expression (9):
NNMT, NPC2, BEST1, RPL32, RPL31, FTH1, CRYAB, RPL7, RPL37

Decreased expression (13):
- LENG1 (leukocyte receptor cluster member 1)
- C1QL1 (complement C1q like 1)
- RANGAP1 (Ran GTPase activating protein 1)
- EEF1A2 (eukaryotic translation elongation factor 1 alpha 2)
- TK1 (thymidine kinase 1)
- BOP1 (BOP1 ribosomal biogenesis factor)
- IQCE (IQ motif containing E)
- USP5 (ubiquitin specific peptidase 5)
- SURF6 (surfeit 6)
- COPG1 (coat protein complex I subunit gamma 1)
- AP2S1 (adaptor related protein complex 2 subunit sigma 1)
- UBE2C (ubiquitin conjugating enzyme E2 C)
- ZYX (zyxin)
